CPC005 A549 24H-triamcinolone diacetate-10.0
Homo sapiens, Enrichr library LINCS L1000 Chem Pert

Set type: genes differentially expressed after treatment with a drug or compound
Resource: https://clue.io/

Up-regulated or higher (110):
ABCB6, ABHD2, ABI2, ACO2, ACTG1, ADA, ADCYAP1, ADH5, ADRA1A, ADRA2A, ADRA2B, AGA, AGFG2, AGRN, AHR, AK2, AKR1C1, ALDH1A3, AMDHD2, AP1M2, APOBEC3A, APOBEC3B, APOE, ARFIP1, ARID5B,
ASB4, ASGR2, ATF7IP, ATG9A, ATOSB, ATP6V0E1, ATP6V1F, ATXN10, BBS4, BCL6, BTBD2, BTF3P11, BUB1, C11orf71, CAPZA2, CASP6, CBLL1, CCDC144A, CCDC59, CCHCR1, CENPS, CFH, CLCNKB, CLN3, CLN5,
CLOCK, COLGALT2, CREB3L1, CREBBP, CSF2RA, CYP1A2, CYTH1, DGCR6L, DNASE2, DPH2, DPM2, EHD2, EIF3A, ELAVL4, EPS15, ERG, ERG28, ETF1, FBLN1, FLT1, FRZB, GHRHR, GLP2R, GTF2H2B, HNRNPA3,
HNRNPH2, IFT81, IL16, IMPG1, INPP5B, IQSEC3, KCNJ13, KCNQ1, LAP3, LGI1, LIMCH1, MERTK, MOG, NOL3, NPHP4, NPRL3, NR4A3, NUDT9, P2RY13, PLS1, PRCP, PRDX1, PTH, RASGRF1, RIPOR1,
RNH1, RRN3, SHTN1, SLC5A6, SORBS3, TBC1D1, TIPARP, TRIM13, WSB2, ZNF586

Down-regulated or lower (86):
SMC1A AAK1 IGHA1 ITGB2 ARHGAP35 CARMIL1 ADK PMAIP1 ZP2 ADD3 NPC1 ZNHIT3 GPRASP3 AKT1 ATP6V1C1 ZNF783 CAP2 ZNHIT6 NRIP3 ATP2A3 ULK2 ASAP2 ABCA5 PLEKHH3 SYK
DNTTIP2 ZNF787 NOS3 LAPTM4A NPR2 XBP1 ZRSR2 ZPBP ZNHIT2 ZNHIT1 ZNF84 UGCG AGPAT4 XPNPEP2 CTTN TM4SF1 ZYX ZNF93 CDKN2D ASAP3 DDX17 ATAD2 GP9 HHLA1 ZNF839
TGFB2 KRT10 CD7 CA14 NRIP2 ABHD6 NALF2 ZSCAN12 EGFR ALPK3 PIK3R3 ASAH1 ZNRF4 EIF4B INPP5K AGXT ZZEF1 HUS1 LSM14A ANK2 SH3BP5 MVB12B ADGRE3 POLR1HASP SATB1
ZNF512B ALDH7A1 NCK2 ABCA6 GJA5 C6orf62 PROS1 ZSCAN16 RALGDS ZNF79 ARFRP1
